# Furosemide-375 mg/kg in CMC-Rat-Kidney-5d

Organism: Rattus norvegicus
Source: Enrichr library DrugMatrix
Set type: genes differentially expressed in rat or human cells and tissues after a compound
Resource: https://ntp.niehs.nih.gov/drugmatrix/

Up-regulated or higher (307):
Emc10, Gdf15, Naxd, Inhbe, Krcc1, Cox7b, Atp6v1a, Ndufv2, Ndufs2, Uba2, Mtx2, Eif4a1, Ier2, Defb1, Vegfa, Rbm39, Glyatl2, Snrnp27, Slc40a1, Calm2, Hdip1, Cct2, Ctsd, Derl1, Adamts1,
Rarres2, Zfp36, Mpc1, Cmbl, Pitrm1, Kgd4, Tacr1, Snx2, Washc3, Dars1, Tagln, Dync1i2, G3bp2, Itprid2, Txnip, Pnrc1, Hif1a, Hmgn1, Tspan3, Ifrd1, Clu, Hnrnpm, Ubl3, Aadat, Rab5if,
Hspa5, G0s2, Rps10, Zfp36l2, Adora3, Btf3, Lamb1, Sod2, Cept1, Pabir1, Uhrf2, Zfp638, Npm1, LOC685548, Tmem223, Suclg1, Slc22a1, Slco1a8, Itgb1, Auh, Gdi2, C10h5orf15, Churc1, Bsg, Nid2,
Ran, Pcbp1, Hsd11b2, Usp33, Tmed9, Uqcrc2, Selenof, Ndrg1, Irf2bpl, Sptbn1, Adss2, Ldhal1, Lrpap1, Rbbp7, Myh9, Lypla1, Mrpl53, Gem, Trpm7, Ipo7, Depp1, Pdia3, Dlg1, Akr1b15, Tm9sf2,
Psmc2, Rbis, Hadhb, Kcna2, Rpl23, Slc22a12, Sft2d1, Lsm5, Rpl39, Tnfrsf12a, Hmgn3, Mrps30, Prkci, Gpx2, Cdc50a, Mal2, Gpx3, Cpeb4, Hmgb1, Swi5, Prdx1, Phb2, Ankrd13c, Ddx50, Atp6v0e2,
Decr1, Cltc, Srsf11, Slc34a2, Tmem205, Ctsl, Vim, Anxa1, HIAT1, Ywhae, Erap1, Cand1, Zfp36l1, Atp5mc1, B3galnt1, Yrdc, Rps20, Rpl35a, Arl6ip5, Dnaja2, Cr1l, Sulf2, Tpd52l2, Ppa1, Perp,
Ltap1, Scoc, Hspe1, Gstt3, Dcn, Ssr2, Zfand6, Timm10, Sypl1, Nap1l4, Cbfb, Canx, Smtnl2, Sult1c2a, Picalm, Glod5, Uqcrh, Ggh, Hnrnpk, Egf, Tfrc, Atp1b1, Rhoc, Vmp1, Mrps7,
Tmed2, Btg2, Ammecr1l, F3, Eif5, Acaa1b, Bola3, Lcn2, Ugdh, Eef1b2, Tagln2, Cs, Ivns1abp, Dnpep, Ren, Mrpl32, Fos, Tuba1b, Tpt1, Cul3, C1qbp, Jun, Txn1, Calb1, Popdc2,
Tgif1, Dstn, Tmem150a, Col4a5, Fbxw5, Acsl4, Tfam, Prodh2, Nfe2l2, Tubb4b, Rab11a, Hsd17b10, Ndfip1, Chchd3, Selenoh, Pecr, Arf4, Ephx2, Rpl32, Junb, Pfdn5, Zc3h15-ps3, Cdh1, Pah, Tsc22d1,
Dlat, Ca2, UGT1A6, Gclc, Pnpt1, Mcrip2, Immt, Rps7-ps20, Memo1, Gstp1, Nptxr, Spp1, Tcp1, Psma2, Sec23b, Ybx3, Cebpd, Nlgn2, Atp6v0b, Wnk1, Ythdf3, Ldha, Atf3, Ankrd10, Acsl3,
Pdcd6ip, Ranbp9, Rps8, Txndc12, Gadd45a, Comt, Rpl13a, Pts, Ewsr1, Psma4, Acadl, Havcr1, Cstb, Hao2, Etnk1, Rpsa, Pacc1, Kdelr2, Mgst1, Lsm14a, Gnpnat1, Mrps5, Ube2b, Mgp, Nae1,
Psme2, Gstm1, Ccl2, Sub1, Tmed7, Srsf5, Hspa8, Lyz2, Sostdc1, Atp5f1c, Cyp2e1, Irak2, Rab11fip3, Nifk, Glul, Atp5f1a, Cp, Atp6ap2, Dram2, Acta2, Nme2, Prpsap2, Col6a3, Hprt1, Wfdc2,
Psmb4, Wls, Acaa2, Psmb7, Aspa, Map4k3, Tgoln2

Down-regulated or lower (293):
Plpp3, Nudt16l1, Gc, Armc10, Haao, Fhl1, Idh3g, Cln6, Rps6, Ndufb11, Tor1aip1, Bckdhb, Galnt11, Dao, Slc37a4, Napa, Minpp1, Apoe, Atp5f1d, Smpd1, Dmgdh, Psmg1, Abhd14b, Gucy1b2, Cops9,
Tmem50b, Nlrp6, Acadm, Pnpla2, Septin4, Cycs, Fahd1, Bckdk, Clcnka, Hbs1l, Tprg1l, Ndufb10, Akr1a1, Mpnd, Igfbp5, Sod1, Epcam, Abhd14a, Pmvk, Stmp1, Upb1, Palm2akap2, Tff3, Pttg1ip, Cisd1,
Cdip1, Cyb5a, Gpha2, Htra1, Gyg1, Ndufa5, Gng13, Wsb2, Dst, Anpep, Prph, Rpl10a, Dusp7, Cux1-ps1, Wdfy1, Adam15, Tmlhe, Adi1, Xylb, Inmt, Guk1, Ndufb8, C13h1orf116, Scnm1, Thnsl2,
Acsm2, Atp5po, Naxe, Ddc, Gnb1, Mrfap1, Ldhd, Dgkg, Nme1, Tceal9, RT1-Da, Rps15, Glyr1, Slc6a18, Fbp1, Fmo3, Mpst, Slc7a12, Calml4, Kiaa1191, Herpud1, Prkg2, Dcxr, Tns1, Ahcy,
Gabarap, Coa5, Pkig, S100a4, Cdo1, Manba, Clybl, Rps17, H1f0, Cox14, Slc19a1, Ndufaf8, Pbld1, Bri3, Col4a1, Arid2, Fbxo9, Lias, Slc25a10, Pole4, Rpl6, Furin, Slc2a5, Slc25a30, Park7,
Cox19, Lactb2, Fxyd2, Cpq, S100a13, S100a1, Maf, Mbd3, St3gal6, Use1, Slc29a3, Nrep, Slc6a12, Acy1, Akr1b1, Cdc42, Snw1, Abca2, Rnf7, Vps29, Cnpy3, Vdac2, Slco1a1, Slc17a5, Csad, HIST1H4B,
Rbp1, Rnf5, Atp5pb, Dio1, Clp1, Eci3, Bag1, Alad, Krt7, Prkar2a, Timm13, Crat, Ddx27, Smim7, Khk, Isoc2b, Hacl1, Rin2, Hsbp1, Hnmt, Phpt1, Gsta2, Mdh1, Tmem14c, Aspg,
Pth2r, Slc4a4, Ces1c, Spp2, Grhpr, Rab29, Prlr, Proc, Camk2n1, Tst, Nupr1, Umod, Psat1, LOC103690178, Rpl29, Dynll1, Ip6k1, Bach1, Sumo3, Atrnl1, Psmc1, Podxl, Echs1, C13h1orf115, Slc22a2,
Espn, Macrod1, RGD1564906, Pck1, LOC302085, Ppfia4, Acad8, Lrp2, Fuom, Dpp4, Cpt1b, Isyna1, PTHR1, Acss2, Osgin1, Gss, Msrb1, Igsf11, Nat8f3, Zfp541, Ypel3, Ndufb7, Plau, Xylt1, Serp1,
Dpp7, Ppp1r1b, Ptgds, Pccb, Mrps35, Anapc5, Ppp2ca, Slc48a1, Cbx6, Crtap, Cisd3, Slc38a2, Coq7, Fn3k, Mrpl15, Sparc, Arpin, Klf9, Tmem50a, Lamp1, Bkgd, Fmc1, Sat2, RGD1561181, Ctbp1,
Fmo1, Alas2, Agtrap, Copz1, Cltrn, Sesn1, Cd74, Mtarc2, Pyroxd2, Cbs, Slc3a1, Dpys, Agxt2, Sert1, Slc6a8, Ndufs7, G6pc1, Slc39a8, Taldo1, Micos10, Gatm, Eps8, Cndp1, Crym, Csde1,
Bex3, Bola1, Mrpl28, Igfbp3, Ak3, Osbpl9, Mrps24, Tmem256, Rps3a, Nit1, Bcas2, Samm50, Entpd4, Ppp1r1a, Eef2, Cela1, Slc7a7
